Organism: Rattus norvegicus
Source: Enrichr library TG GATES 2020
Set type: genes differentially expressed in rat or human cells and tissues after a compound
Resource: https://toxico.nibiohn.go.jp/english/

Genes (1414):
A26C2, Aadac, Abat, Abca1, Abcb6, Abcc2, Abcc6, Abcc8, Abcc9, Abcd1, Abhd1, Abhd15, Abhd5, Ablim3, Abtb3, Acaca, Acad10, Acad11, Acadsb, Acat2, Acbd4, Acot13, Acot2, Acot3, Acot4,
Acp3, Acsf2, Acss2, Acss3, Actn2, Adam8, Adamts9, Adarb1, Adck2, Adcyap1r1, Adgra3, Adgre5, Adh1c, Adh4, Adh7, Adhfe1, Adipor2, Adsl, Adss1, Aen, Afg2a, Afg2b, Afm, Afmid, Agmo,
Agtr1a, Ahctf1, Ahsa1, Aif1, Aig1, Aimp1, Aimp2, Akap17a, Akap8, Akap8l, Akip1, Akr1a1, Akr1b15, Akr1c19, Akr1c8, Akr1e2, Akr7a3, Alas1, Alcam, Aldh1a1, Aldh1a7, Aldh1l2, Aldh2, Aldh5a1, Aldh6a1,
Aldh7a1, Alg10, Alg9, Alkbh1, Ammecr1l, Amotl2, Ampd2, Amy1, Ankhd1, Ankrd46, Anks4b, Ano7, Ano9, Antxr2, Anxa4, Ap1s2, Ap3s1, Apex1, Apoa4, Apoc2, Apon, Aqp9, Arhgap11a, Arhgap24, Arhgap35,
Arhgdia, Arhgef19, Arl11, Arl4a, Arl6ip1, Arpc4, Arrdc3, Arsb, Arsk, Arsl, As3mt, Asl, Asns, Aspa, Aspdh, Aspg, Asph, Aspm, Atad3a, Atf5, Atg13, Atosa, Atp1a1, Atp5if1, Atp6v0e1,
Atp6v1d, Atrn, Aurka, Aurkb, Avpi1, Axl, Azin1, B2m, Baat, Banf1, Bbs2, Bcap29, Bckdha, Bcl2l2, Bdh1, Bfar, Bkgd, Blvra, Bmf, Bmp2k, Bola3, Borcs7, Bphl, Brix1, Bscl2,
Bst2, Btbd2, Btg2, Bub1, Bud23, Bysl, C10h17orf58, C13h1orf53, C1galt1, C1qa, C1qb, C1qbp, C1qc, C1qtnf3, C1S1, C2cd2, C2cd2l, C2h4orf46, C3h9orf78, C4bpb, C5h1orf50, C8a, C8h11orf52, Ca14, Ca2,
Ca5a, Ca8, Cabp1, Cadm1, Cadps2, Calr, Capg, Capns1, Caprin2, Carhsp1, Cars1, Casp4, Cbll1, CBM2, Cbr4, Ccdc107, Ccdc167, Ccdc28a, Ccdc28b, Ccdc51, Ccdc85c, Ccdc86, Ccdc91, Ccdc97, Ccl26,
Ccl5, Ccl6, Ccl9, Ccm2, Ccna2, Ccnb1, Ccnb2, Ccng1, Ccng2, Ccnl2, Ccny, Ccpg1, Cct3, Cct6a, Cct8, Cd163, Cd200r1l, Cd300a, Cd38, Cd59b, Cd63, Cd68, Cd99, Cdadc1, Cdc20,
Cdc42ep3, Cdca3, Cdca8, Cdk14, Cdkl4, Cdkn1a, Cdkn3, Ceacam1, Cela1, Cenpk, Cenpl, Cenpm, Cenpn, Cenpq, Cenpw, Cep15, Cep68, Cers2, Ces1d, Cfhr4, Cggbp1, Cgn, Chd9, Chek1, Chpf2,
Chpt1, Cinp, Cipc, Clcn5, Cldn10, Clec4f, Clpp, Cmss1, Cmtm8, Cnot4, Col18a1, Comtd1, Coq10a, Coro1a, COX20B, Cpn1, Cpq, Crat, Crb3, Crebl2, Crebzf, Creld2, Crot, Crppa, Csf1r,
Csnk1e, Csnk2a2, Ctps1, Ctr9, Ctsl, Ctss, Cutc, Cxcl12, Cxcl16, Cxcl9, Cxxc5, Cyb561d2, Cyb5b, Cyb5r3, Cyba, Cyp1a1, Cyp26a1, Cyp2a2, Cyp2d3, Cyp2d4, Cyp2j3, Cyp2t1, Cyp39a1, Cyp3a23-3a1, Cyp4a1,
Cyp4a8, Cyp4b1, Cyp4v3, Cyp51, Cyp7a1, Cyria, Dab1, Dbi, Dbp, Dcaf6, Dcaf8, Dcakd, Dcun1d4, Dcxr, Ddah1, Ddc, Ddit3, Ddx18, Ddx20, Ddx39a, Ddx39b, Ddx60, Decr1, Decr2, Dedd,
Degs1, Dele1, Depdc1, Dhcr7, Dhrs1, Dhrs13, Dhrs7, Dhtkd1, Dixdc1, Dld, Dlgap1, Dlgap5, Dll1, Dmac2l, Dnaaf9, Dnaja1, Dnajb1, Dnajc22, Dnajc24, Dnase2b, Dnlz, Dock9, Dph5, Dpp8, Dpt,
Dpy19l3, Dpyd, Dpys, Dram1, Dstl1, Dus1l, Dym, Dynll2, Dynlt3, Dyrk1a, Ebna1bp2, Ecd, Echdc1, Echdc3, Ecpas, Ecrg4, Ect2, Ednra, Eef1akmt2, Eef1e1, Eeig1, Efna1, Efna5, Efr3a, Egln1,
Eif1a, Eif2ak1, Eif2s1, Eif4b, Eif4ebp1, Eif4ebp2, Elac2, Elapor1, Elovl5, Emc6, Enc1, Eola1, Ephb6, Eppk1, Ergic1, Ero1b, Etfdh, Etfrf1, Etl4, Exosc3, Exosc4, Extl1, F5, F8, Fabp12,
Fabp5, Fads1, Fads2, Fah, Fam107b, Fam110a, Fam32a, Fance, Fasn, Fastkd2, Fastkd5, Fbxo46, Fcer1g, Fcgr1a, Fdx2, Fdxacb1, Fgf1, Fgfr3, Fgl1, Fkbp11, Fkbp2, Fkbpl, Fmc1, Fmo3, Fn3k,
Foxa1, Foxp1, Foxred1, Frmpd4, Frrs1, Fsaf1, Ftcd, Ftsj1, Fxyd1, Fyb1, Fyttd1, Fzd4, Gadd45g, Gadl1, Galk1, Galm, Ganab, Gar1, Gart, Gatad1, Gatad2a, Gatb, Gatm, Gbp2, Gbp7,
Gcdh, Gemin4, Gemin7, Get1, Gfra3, Ggact, Ggh, Ghrl, Gid4, Gla, Glcci1, Glipr1, Glrx2, Glrx3, Glyatl2, Glyctk, GM13377, GM14744, GM44505, GM4961, Gnat1, Gnl2, Gnl3, Gosr2, Gpatch4,
Gphra, Gpld1, Gpnmb, Gpr146, Gpr155, Gpr68, Gprc5c, Gria3, Grpel1, Gsta1, Gsta3, Gstm3, Gstm7, Gstp3, Gstt1, Gstt2, Gstz1, Gtf2f1, Gtf2i, Gulo, H1f0, H1f6, H2AW, H2az1, H2BC7,
H2BU2, H3c1, H4cl1, H6pd, Hacd1, Hacl1, Hacl2, Hagh, Harbi1, Hat1, Hck, Hddc3, Hdhd3, Hdlbp, Hemk1, Hexim1, Hfe, Hibch, Hint2, Hint3, Hmgn3, Hmmr, Hmox1, Hmox2, Hnf4a,
Hnrnpa1, Hnrnpa3, Hnrnpll, Hnrnpu, Hook1, Hpf1, Hpgds, Hpn, Hsd11b2, Hsd17b2, Hsd17b6, Hsd17b7, Hsdl2, Hsph1, Htra1, Hyal3, Hyi, Hyou1, Iars2, Icoslg, Ier2, IFI211, Ifi27l2a, Ifi44, Ifi44l,
Ifit1, Ifit2, Ifit3, Ifitm1, Ifitm3, Ifrd1, Ift38, Ift74, Iftap, Igf2bp1, Igf2bp3, Igsf6, Ikbip, Ikbkb, Il10ra, Il18, Il1r1, Il1rap, Il33, Il6st, Ilf2, Immp1l, Ing2, Inhbc, Inhca,
Inmt, Iqgap3, Irak1, Irf7, IRGM1, Irs3, Irx1, Isg15, Isoc2a, Isyna1, Itga6, Itga7, Itih1, Itih4, Jam3, Jmjd6, Josd2, Kat2b, Kcnj15, Kiaa0232, Kiaa1191, Kif16b, Kif20a, Kif20b, Kif22,
Klhl24, Klkb1, Klrg1, Klrk1, Kmo, Knstrn, Krcc1, Krr1, Krt10, Krt18, Krt87, Kti12, Kyat1, L3hypdh, Lama3, Lamc1, Large1, Lcat, Lcp1, Ldaf1, Cdk1, Ldhd, Lect2, Leo1, Letm1,
Lgals3bp, Lgals9, Lgmn, Lgsn, Lhpp, Lias, Lig3, Lima1, Lims2, Lin37, Lipa, Lipc, Llph, Lmf1, LOC100366216, LOC100909729, LOC100910237, LOC100910973, LOC100911030, LOC100911534, LOC100911553, LOC100912002, LOC100912031, LOC100912041, LOC100912449,
LOC100912991, LOC100913005, LOC102546432, LOC102546766, LOC102547242, LOC102547700, LOC102548374, LOC102549726, LOC102550246, LOC102550606, LOC102551211, LOC102553883, LOC102554481, LOC102554630, LOC102554796, LOC102555644, LOC500013, LOC501038, LOC684841, Lonp2, Lox, Lpar6, Lpgat1, Lrp2, Lrp3,
Lrp5, Lrpap1, Lrpprc, Lrrc47, Lrrc8d, Lrrfip1, Lrsam1, Lsm1, Lss, Ltbp4, Ltv1, Ly6e, Ly86, Lynx1, Lypla1, Lyplal1, Lyrm1, Lysmd2, Lysmd4, Macrod1, Macrod2, Mad2l1bp, Maged2, Magt1, Mak16,
Mal2, Malsu1, Man1a2, Man2b1, Man2c1, Map7d1, Mapk9, Mars1, Masp2, Mat2a, Mbl1, Mbnl1, Mccc1, Mcrip2, Mcts2, Mdm2, Me1, Med12, Med21, Med28, Med6, Med7, Mest, Mettl16, METTL7A1,
Mex3b, Mgmt, Mgp, Mki67, Mkks, Mllt3, Mmgt1, Mmut, Mpeg1, Mphosph10, Mppe1, Mpst, Mrm2, Mrm3, Mrpl16, Mrpl24, Mrpl27, Mrpl34, Mrpl40, Mrpl43, Mrpl46, Mrpl47, Mrpl48, Mrpl49, Mrpl50,
Mrpl53, Mrpl57, Mrps12, Mrps14, Mrps18b, Mrps18c, Mrps2, Mrps25, Mrps28, Mrps34, Mrps7, Mrto4, Ms4a6a, Msi2, Mtap, Mterf4, Mtfr1, Mthfd1, Mtmr14, Mtmr7, Mtrf1l, Mx1, Mx2, Mybbp1a, Myl9,
Mylk, Myo1b, Myo1d, Mzt2, N4bp2l2, Nabp1, NAIP3, Naprt, Napsa, NAT8F6, Nbn, Ndfip2, Ndufa6, Ndufaf1, Ndufaf4, Ndufv3, Nectin2, Nectin3, Nectin4, Nedd9, Nek6, Nfat5, Nfatc1, Nfe2l2, Nfx1,
Nhej1, Nherf1, Nifk, Nim1k, Nit2, Nlk, Nme3, Nme4, Nnmt, Nnt, Noc2l, Nol12, Nol6, Nol8, Nolc1, Nop2, Nop56, Nop58, Nopchap1, Nostrin, Nox4, Npas2, Slc66a2, Nprl2, Nr5a2,
Nrcam, Nrtn, Nsdhl, Ntmt1, Nucleolin, Nudt12, Nudt14, Nuf2, Nufip1, Nup153, Nup62, Nupr1, Nus1, Nusap1, Nxt1, Oaf, Oas1a, Oasl2, Obp3, Ocel1, Ociad2, Odc1, Oga, Ogfr, Olr59,
Onecut2, Oplah, Opn3, Orai3, Orm1, Osbpl1a, Osgin1, Ostn, Otc, P2rx4, Pabpn1, Pak1ip1, Palmd, Pals2, Pank2, Pank3, Papss2, Paqr9, Parva, Paxx, Pbk, Pcbp2, Pclaf, Pcmtd2, Pcsk7,
Pcsk9, Pdcd6ip, Pdcl3, Pdf, Pdgfrb, Pdha1, Pdia3, Pdia6, Pdk1, Pdk2, Pdk4, Pdlim1, Pdp2, Pdrg1, Pdxdc1, Pdxkl1, Pex19, Pex7, Pfdn2, Pgam5, Pgrmc2, Phf3, Phf7, Phkb, Pigp,
Pigy, Pik3c2g, Pink1, Pklr, Pla1a, Plau, Plcb1, Plek2, Plekhb1, Plin2, Plin3, Plpp3, Pls1, Pls3, Plscr1, Plxna2, Pmepa1, Pmm1, Pnisr, Pno1, Pnpo, Poc1b, Pold3, Polr1b, Polr1d,
Polr1e, Polr2e, Polr2f, Polr3d, Polr3g, Pomk, Pop1, Pop5, Pop7, Popdc2, Poteml2, Ppa2, Ppan, Ppcs, Ppia, Ppid, Ppm1k, Ppm1l, Ppox, PPP1CCB, Ppp2r1b, Ppp2r2d, Ppp2r5c, Ppp3cb, Ppp4r2,
Pprc1, Pradc1, Prc1, Prcd, Prdx6-ps2, Prep, Prkaa1, Prkab1, Prkaca, Prmt5, Prodh1, Prodh2, Prpf3, Prpsap1, Prr14l, Prr5, Prss36, PRSS43, Prxl2b, Prxl2c, Psmb8, Psmb9, Psmd1, PSME2B, Psme4,
Psmg4, Pstk, Pter, Ptgis, Ptgr2, Ptgr3, Ptgs1, Ptpn21, Ptpn3, Ptprd, Ptprf, Ptprk, Ptprs, Ptrh1, Pttg1, Purb, Pus1, Pxdc1, Pxmp2, Qprt, Rab20, Rab30, Rab34, Rab3ip, Rab40b,
Rab7a, Rabggta, Racgap1, Rangrf, Raph1, Rarres1, Rassf6, Rb1, Rbbp9, Rbm48, Rbm5, Rbm8a, Rbmxl1, Rbp1, Rbp7, Rcan1, Rcan2, Rcbtb1, Rcbtb2, Rcl1, Rdh10, Rdh11, Rdh5, Rdh7, Rdm1,
Rdx, Reep5, Rex1bd, RGD1311745, RGD1559600, Rhobtb1, Rida, Riok2, Riok3, Riox1, Rnase1l2, Rnase4, Rnaseh2b, Rnaseh2c, Rnf11l2, Rnf128, Rnf151, Rnf181, Rnf213, Rnf25, Rnf6, Rnls, Rnmt, Rpf2, Rpp21,
Rpp38, Rps6ka5, Rps6kb1, Rrp1, Rrp15, Rrp8, Rrs1, Rsad2, RT1-CE5, RT1-S3, Rtn3, Rtn4rl1, Rtn4rl2, Rtp3, Rtp4, Rwdd3, S100a8, S100a9, Sack1d, Sardh, Sat2, Sc5d, Scaf8, Scarb1, Scd,
Scly, Scnm1, Sdf2l1, Sdr39u1, Sdr42e1, Sds, Sdsl, Sec22a, Sec24d, Sec61a1, Sec63, Sel1l, Selenop, Sephs1, Serf1, Sergef, Serpina11, Serpina4, Serpina5, Serpina6, Serpina7, Sesn1, Sft2d2, Sfxn1, Sgcb,
Sgk1, Sh3bgrl3, Sh3glb1, Sh3rf1, Shank2, Shcbp1, Shpk, Sidt2, Sigmar1, Sik2, Slc10a1, Slc11a2, Slc15a3, Slc16a13, Slc17a3, Slc17a4, Slc17a5, Mtx1, Slc19a2, Slc20a1, Slc22a18, Slc22a7, Slc22a8, Slc23a2, Slc25a1,
Slc25a10, Slc25a12, Slc25a16, Slc25a23, Slc25a48, Slc27a5, Slc29a1, Slc30a1, Slc31a1, Slc33a1, Slc35b4, Slc38a3, Slc39a4, Slc39a8, Slc3a2, Ca1, Slc43a1, Slc44a1, Slc44a4, Slc45a4, Slc46a3, Slc4a1, Slc4a4, Slc60a2a, Slc61a1,
Slc68a1, Slc6a13, Slc7a6os, Slc9d1, Slco1a1, Slco1b2, Slco2a1, Slco2b1, Slfn2, Slfn3, Slfn5, Smim1, Smim14, Smim19, Smn1, Smndc1, Smpd1, Smyd4, Snrnp200, Snrnp25, Snrnp48, Snrpa1, Snx14, Snx21, Sorl1,
Sowahc, Spa17, Spc24, Spc25, Spcs2, Spidr, Sppl2a, Spryd4, Sptlc1, Sptssa, Srd5a1, Srek1, Srfbp1, Srrd, Srsf1, Srsf6, Ssr3, Ssu72, St13, St3gal3, St3gal6, St6gal1, St6galnac3, Stab1, Stab2,
Stac3, Stambpl1, Stard10, Stim2, Stip1, Stk4, Stt3b, Stx17, Stx2, Stxbp6, Suclg2, Sult1c2a, Sult2a6, Sult2b1, Sumf1, SUPT4A, Surf4, Syne2, Syngr1, Taf1d, Tapbp, Tardbp, Tars1, Tasor2, Tatdn2,
Tatdn3, Tbc1d23, Tbc1d31, Tbc1d8b, Tbrg4, Tc2n, Tcerg1, Tcf19, Tcf20, TCPM1, Tdrd3, Tefm, Tex10, Tfb1m, Tfec, Tff3, Tfr2, Thap12, Thnsl2, Thop1, Thrap3, Thrb, Thumpd3, Thyn1, Tifab,
Timm10, Timm10b, Timm17a, Timm8a1, Tinf2, Tkfc, Tle2, Tlr1, Tlr8, Tm7sf2, Tm9sf3, Tma16, Tmbim7, Tmed3, Tmem100, Tmem106b, Tmem11, Tmem126b, Tmem135, Tmem143, Tmem160, Tmem163, TMEM170, Tmem205, Tmem219,
Tmem256, Tmem41b, Tmem47, Tmem63b, Tmem82, Tmpo, Tnfrsf9, Tob2, Tomm6, Tomt, Top2a, Tor1aip2, Tpgs1, Tpm3, Trappc5, Trappc6b, Trex1, Trib3, Trim2, Trim25, Trim27, TRIM34B, Trim59, Trip12, Trit1,
Trmt6, Trmt61a, Tsen2, Tspo, Tsr1, Tsr3, Tssc4, Tstd3, Ttc23, Ttc38, Ttc9c, Tti2, Tubb5, Tubb6, Tusc3, Tut1, Twsg1, Txlng, Txndc9, Txnrd2, Tyk2, Tyms, Tyrobp, Tyw1, U2af1,
Uba7, Ubash3a, Ube2c, Ube2g1, Ube2k, Ube2l6, Ube2t, Ubr2, Ubr3, Ufl1, Uggt1, Ugt2a1, Ugt2b34, Ugt2b34l1, Ugt2b7, Umps, Upp1, Uqcc4, Uqcc5, Urb2, Uroc1, Uso1, Usp12, Usp18, Usp24,
Usp36, Uspl1, Utp18, Utp3, Vamp4, Vamp7, Vangl1, Vav1, Vdac2, Vegfa, Vegfb, Veph1, Vkorc1, Vnn1, Vps13b, Vps45, Vwa8, Vxn, WDR20RT, Wdr26, Wdr3, Wdr43, Wdr46, Wfdc21, Wfdc3,
Wipi1, Wsb1, Wtap, Wwtr1, Xk, Xpnpep2, Xpnpep3, Yipf4, Ypel5, Yrdc, Ythdf2, Zbtb45, Zcchc24, Zdhhc13, Zdhhc2, Zfp143, Zfp202, Zfp444, Zfp455l1, Zfp592, Zfp593, Zfp61, Zfp622, Zfp68, ZFP750,
Zfp787, Zfp800, Zfp84, Zgpat, Zkscan1, Zmat1, Zmym2, Zmym5, Znhit3, Znhit6, Znrd2, Znrf2, Zpr1, Zwilch

Gene list: 3d ET
